# CPC006 VCAP 6H-cay10594-20.0

Organism: Homo sapiens
Source: Enrichr library LINCS L1000 Chem Pert
Set type: genes differentially expressed after treatment with a drug or compound
Resource: https://clue.io/

Up-regulated or higher (160):
ALDOA, RREB1, POLR3F, GRID2, SPINK2, PLSCR4, H2BC8, POP5, OR10J1, ETS2, CXCL10, SRPK3, C2CD5, DSG2, RPL18, NAXD, DNAJC9, NOTCH1, ABL1, PLS3, SERPINB3, RFX1, PODXL, CAPN7, ADH5,
SNAPC3, SLC27A3, CBLL1, ABHD5, CASQ2, MSH6, DCAF10, BBS1, DLGAP1, LAMB4, CCL17, CHMP2B, TRIM2, TMT1A, CDH3, CHRND, SPPL2B, CCL25, RBM15B, PLXDC1, CPED1, CA12, BLTP1, NIPSNAP1, HTR5A,
REEP4, CIZ1, JUN, EPOR, SLC3A2, BAX, SLC22A1, SRGN, MAIP1, SLC26A1, CLCN7, ADAM10, NPHP4, PLVAP, EDA2R, RPA2, CPNE1, EPRS1, MNAT1, TRIM13, ASRGL1, DYNC2LI1, CACYBP, C6orf47, RGS5,
CLEC1B, MVB12B, SYK, RRP1B, ARHGAP28, BTBD2, BATF, ADCY9, RIMS2, CDC20, GMNN, AKR1C2, L1CAM, FBXO9, SPP1, ERLIN1, SOX11, CLEC2B, CTF1, OPRM1, ITGB5, RPA1, CEP76, SOD2, CINP,
GPR12, GNB5, PCNX4, NPEPL1, CHRDL1, CDHR1, DLGAP4, ACTG1, EP400, EPPK1, CD40, SLC29A1, LHX6, PTGER4, CBFA2T2, DMPK, RFPL2, CRISP1, SLC38A7, CRTAP, AKR1C3, CLTA, CXCL11, SRC, WSB1,
ERC2, ALDH9A1, ABCE1, CDK2, KCNQ1, SLC22A5, SIKE1, COL1A1, CLPX, ATP2B1, NQO2, DNMT3L, PLSCR2, HDGFL3, PLXNA1, RPL31, C5, CEP72, POLR2J, SSTR3, GHR, PLXNB1, SQLE, FAIM, LSM14A,
LOXL1, CDS2, ATP2A3, CFAP45, APOE, RNASEH2A, CPD, SLC30A10, ASPHD1, AK2

Down-regulated or lower (26):
- ABCC6 (ATP binding cassette subfamily C member 6)
- ABHD5 (abhydrolase domain containing 5, lysophosphatidic acid acyltransferase)
- ALDH6A1 (aldehyde dehydrogenase 6 family member A1)
- ANO10 (anoctamin 10)
- ASGR2 (asialoglycoprotein receptor 2)
- BABAM2 (BRISC and BRCA1 A complex member 2)
- BBS7 (Bardet-Biedl syndrome 7)
- BICD1 (BICD cargo adaptor 1)
- BTC (betacellulin)
- CAMK4 (calcium/calmodulin dependent protein kinase IV)
- CCDC25 (coiled-coil domain containing 25)
- CCL5 (C-C motif chemokine ligand 5)
- CEBPE (CCAAT enhancer binding protein epsilon)
- CEP85 (centrosomal protein 85)
- DCTN3 (dynactin subunit 3)
- DSC3 (desmocollin 3)
- EHMT1 (euchromatic histone lysine methyltransferase 1)
- EML3 (EMAP like 3)
- FOXJ3 (forkhead box J3)
- GP2 (glycoprotein 2)
- KDR (kinase insert domain receptor)
- LDHC (lactate dehydrogenase C)
- PMAIP1 (phorbol-12-myristate-13-acetate-induced protein 1)
- PTPN21 (protein tyrosine phosphatase non-receptor type 21)
- TACC2 (transforming acidic coiled-coil containing protein 2)
- WASHC3 (WASH complex subunit 3)
